# vigabatrin-6314

Organism: Homo sapiens
Source: Harmonizome dataset CMAP Signatures of Differentially Expressed Genes for Small Molecules
Set type: small molecule perturbation
Association: gene-small molecule associations by differential expression of gene following small molecule perturbation
Measurement: gene expression by microarray

Increased expression (99):
- ALDOB (aldolase, fructose-bisphosphate B)
- AP1S1 (adaptor related protein complex 1 subunit sigma 1)
- APAF1 (apoptotic peptidase activating factor 1)
- APOM (apolipoprotein M)
- ARHGEF38 (Rho guanine nucleotide exchange factor 38)
- ARMCX4 (armadillo repeat containing X-linked 4)
- ART1 (ADP-ribosyltransferase 1)
- BAIAP2 (BAR/IMD domain containing adaptor protein 2)
- BCAS3 (BCAS3 microtubule associated cell migration factor)
- BCL2L11 (BCL2 like 11)
- BLTP1 (bridge-like lipid transfer protein family member 1)
- CAPN5 (calpain 5)
- CARD10 (caspase recruitment domain family member 10)
- CDC42EP1 (CDC42 effector protein 1)
- CDH8 (cadherin 8)
- CEACAM6 (CEA cell adhesion molecule 6)
- CFAP69 (cilia and flagella associated protein 69)
- COL3A1 (collagen type III alpha 1 chain)
- COQ7 (coenzyme Q7, hydroxylase)
- CTIF (cap binding complex dependent translation initiation factor)
- CTNS (cystinosin, lysosomal cystine transporter)
- DGCR8 (DGCR8 microprocessor complex subunit)
- DNAJC4 (DnaJ heat shock protein family (Hsp40) member C4)
- DNAL4 (dynein axonemal light chain 4)
- DZIP1 (DAZ interacting zinc finger protein 1)
- EFNA3 (ephrin A3)
- ELF3 (E74 like ETS transcription factor 3)
- ERAP2 (endoplasmic reticulum aminopeptidase 2)
- ERG28 (ergosterol biosynthesis 28 homolog)
- ERMAP (erythroblast membrane associated protein (Scianna blood group))
- ETNK2 (ethanolamine kinase 2)
- FLJ11292
- FSTL3 (follistatin like 3)
- FUT1 (fucosyltransferase 1 (H blood group))
- GABRR2 (gamma-aminobutyric acid type A receptor subunit rho2)
- GPR85 (G protein-coupled receptor 85)
- HCFC1 (host cell factor C1)
- HLA-DQB1 (major histocompatibility complex, class II, DQ beta 1)
- IDS (iduronate 2-sulfatase)
- IFT140 (intraflagellar transport 140)
- IGHA1 (immunoglobulin heavy constant alpha 1)
- IKBKE (inhibitor of nuclear factor kappa B kinase subunit epsilon)
- INPP5K (inositol polyphosphate-5-phosphatase K)
- KRT9 (keratin 9)
- L3MBTL1 (L3MBTL histone methyl-lysine binding protein 1)
- LAMB4 (laminin subunit beta 4)
- LLPH (LLP homolog, long-term synaptic facilitation factor)
- LMBR1L (limb development membrane protein 1 like)
- LRRC75B (leucine rich repeat containing 75B)
- LSM14B (LSM family member 14B)
- MED28 (mediator complex subunit 28)
- MEF2D (myocyte enhancer factor 2D)
- MIR9-1HG (MIR9-1 host gene)
- MLLT3 (MLLT3 super elongation complex subunit)
- MMP14 (matrix metallopeptidase 14)
- MR1 (major histocompatibility complex, class I-related)
- MTA1 (metastasis associated 1)
- MYO7A (myosin VIIA)
- NF1 (neurofibromin 1)
- OR2F1 (olfactory receptor family 2 subfamily F member 1)
- PAPPA2 (pappalysin 2)
- PDE6B (phosphodiesterase 6B)
- PER1 (period circadian regulator 1)
- PHC3 (polyhomeotic homolog 3)
- PHLDB1 (pleckstrin homology like domain family B member 1)
- PICALM (phosphatidylinositol binding clathrin assembly protein)
- PLA2G6 (phospholipase A2 group VI)
- PLAG1 (PLAG1 zinc finger)
- PLIN2 (perilipin 2)
- PRF1 (perforin 1)
- PRKCI (protein kinase C iota)
- PTK6 (protein tyrosine kinase 6)
- PURA (purine rich element binding protein A)
- RABEP1 (rabaptin, RAB GTPase binding effector protein 1)
- RAD52 (RAD52 DNA repair protein)
- RESF1 (retroelement silencing factor 1)
- RNF19B (ring finger protein 19B)
- RUNX1 (RUNX family transcription factor 1)
- SCN11A (sodium voltage-gated channel alpha subunit 11)
- SEC24D (SEC24 homolog D, COPII component)
- SEMA4C (semaphorin 4C)
- SIRT5 (sirtuin 5)
- SIX2 (SIX homeobox 2)
- SKIC8 (SKI8 subunit of superkiller complex)
- SMG6 (SMG6 nonsense mediated mRNA decay factor)
- SSH3 (slingshot protein phosphatase 3)
- SUGP1 (SURP and G-patch domain containing 1)
- SVEP1 (sushi, von Willebrand factor type A, EGF and pentraxin domain containing 1)
- TAB2 (TGF-beta activated kinase 1 (MAP3K7) binding protein 2)
- TNFSF9 (TNF superfamily member 9)
- TPM1 (tropomyosin 1)
- TPM2 (tropomyosin 2)
- TPP1 (tripeptidyl peptidase 1)
- USP34 (ubiquitin specific peptidase 34)
- VN1R1 (vomeronasal 1 receptor 1)
- VPS13D (vacuolar protein sorting 13 homolog D)
- WDR1 (WD repeat domain 1)
- WNT3 (Wnt family member 3)
- XPNPEP1 (X-prolyl aminopeptidase 1)

Decreased expression (98):
- ACAD10 (acyl-CoA dehydrogenase family member 10)
- ALDH3A1 (aldehyde dehydrogenase 3 family member A1)
- ANKZF1 (ankyrin repeat and zinc finger peptidyl tRNA hydrolase 1)
- B3GAT3 (beta-1,3-glucuronyltransferase 3)
- BTF3P12 (basic transcription factor 3 pseudogene 12)
- CCDC9 (coiled-coil domain containing 9)
- CCNJ (cyclin J)
- CCNT1 (cyclin T1)
- CDK5RAP2 (CDK5 regulatory subunit associated protein 2)
- CEMIP2 (cell migration inducing hyaluronidase 2)
- CIDEC (cell death inducing DFFA like effector c)
- CLSPN (claspin)
- CRYL1 (crystallin lambda 1)
- DEAF1 (DEAF1 transcription factor)
- DOLK (dolichol kinase)
- EAF2 (ELL associated factor 2)
- EEIG1 (estrogen-induced osteoclastogenesis regulator 1)
- EFNA1 (ephrin A1)
- EHD3 (EH domain containing 3)
- ELOVL4 (ELOVL fatty acid elongase 4)
- EPHA4 (EPH receptor A4)
- FMO4 (flavin containing dimethylaniline monoxygenase 4)
- GNG7 (G protein subunit gamma 7)
- GPATCH3 (G-patch domain containing 3)
- GRAMD4 (GRAM domain containing 4)
- H1-3 (H1.3 linker histone, cluster member)
- IDI2-AS1 (IDI2 antisense RNA 1)
- IFI35 (interferon induced protein 35)
- IFIT2 (interferon induced protein with tetratricopeptide repeats 2)
- IFNAR1 (interferon alpha and beta receptor subunit 1)
- IL4R (interleukin 4 receptor)
- INF2 (inverted formin 2)
- ITPKC (inositol-trisphosphate 3-kinase C)
- JCAD (junctional cadherin 5 associated)
- JMJD4 (jumonji domain containing 4)
- KDM4D (lysine demethylase 4D)
- KDM5C (lysine demethylase 5C)
- KPTN (kaptin, actin binding protein)
- LDAF1 (lipid droplet assembly factor 1)
- LINS1 (lines homolog 1)
- LMO7 (LIM domain 7)
- LOC202181
- LRRC37A3 (leucine rich repeat containing 37 member A3)
- LRRK1 (leucine rich repeat kinase 1)
- LYPD1 (LY6/PLAUR domain containing 1)
- MAGEF1 (MAGE family member F1)
- MAP4K2 (mitogen-activated protein kinase kinase kinase kinase 2)
- MED15 (mediator complex subunit 15)
- MEIS1 (Meis homeobox 1)
- MPI (mannose phosphate isomerase)
- MRPS18C (mitochondrial ribosomal protein S18C)
- MUC7 (mucin 7, secreted)
- MXRA8 (matrix remodeling associated 8)
- MYO1D (myosin ID)
- NLGN1 (neuroligin 1)
- NOL6 (nucleolar protein 6)
- ONECUT2 (one cut homeobox 2)
- PCDHGB5 (protocadherin gamma subfamily B, 5)
- PCOLCE (procollagen C-endopeptidase enhancer)
- PCYT2 (phosphate cytidylyltransferase 2, ethanolamine)
- PECR (peroxisomal trans-2-enoyl-CoA reductase)
- PIP5K1C (phosphatidylinositol-4-phosphate 5-kinase type 1 gamma)
- PLEKHM2 (pleckstrin homology and RUN domain containing M2)
- POLD4 (DNA polymerase delta 4, accessory subunit)
- POLR1HASP (POLR1H antisense, pseudogene)
- PPDPF (pancreatic progenitor cell differentiation and proliferation factor)
- PRR15L (proline rich 15 like)
- RAC3 (Rac family small GTPase 3)
- RBFOX1 (RNA binding fox-1 homolog 1)
- REEP4 (receptor accessory protein 4)
- RNPEPL1 (arginyl aminopeptidase like 1)
- SEMA3A (semaphorin 3A)
- SH2D2A (SH2 domain containing 2A)
- SH3TC2 (SH3 domain and tetratricopeptide repeats 2)
- SLC26A6 (solute carrier family 26 member 6)
- SPEG (striated muscle enriched protein kinase)
- ST6GALNAC2 (ST6 N-acetylgalactosaminide alpha-2,6-sialyltransferase 2)
- SURF2 (surfeit 2)
- TAGLN3 (transgelin 3)
- TNKS2 (tankyrase 2)
- TOP6BL (TOP6B like initiator of meiotic double strand breaks)
- TSSC4 (tumor suppressing subtransferable candidate 4)
- TTC23 (tetratricopeptide repeat domain 23)
- TUBA4B (tubulin alpha 4b)
- TUBB2B (tubulin beta 2B class IIb)
- TWSG1 (twisted gastrulation BMP signaling modulator 1)
- ULBP2 (UL16 binding protein 2)
- UNC119 (unc-119 lipid binding chaperone)
- VCPIP1 (valosin containing protein interacting protein 1)
- VWA1 (von Willebrand factor A domain containing 1)
- ZC3H12A (zinc finger CCCH-type containing 12A)
- ZNF134 (zinc finger protein 134)
- ZNF180 (zinc finger protein 180)
- ZNF197 (zinc finger protein 197)
- ZNF214 (zinc finger protein 214)
- ZNF358 (zinc finger protein 358)
- ZNF571 (zinc finger protein 571)
- ZNF767P (zinc finger family member 767, pseudogene)
